Organism: Homo sapiens
Source: Enrichr library LINCS L1000 Chem Pert
Set type: genes differentially expressed after treatment with a drug or compound
Resource: https://clue.io/

Up-regulated or higher (129):
ABCA4, ABCB6, ADARB2, ADH5, ADRA1A, AKR1C2, ANPEP, AP3D1, AP3S2, APEH, APOE, ARHGAP28, ARHGAP33, ARHGAP35, ARHGEF15, ASRGL1, BMP2K, BMP7, BTF3P11, BUB1, C2CD5, C5, CA12, CALM1, CAT,
CAV2, CBFA2T3, CCDC144A, CCL25, CCNA2, CCNF, CCP110, CCT6A, CD320, CDKL1, CDX1, CELSR3, CEP76, CFP, CHEK1, CHEK2, CHRM3, CNDP2, CNKSR1, COLEC10, COLGALT2, COPS2, CPD, CRLF2, CRYGC,
CSDE1, CSHL1, DAG1, DCLK1, DCUN1D4, DDX49, DENND2D, DIO3, DNAJB1, DNMT3L, DOCK6, DSE, DSG1, DTX3, EIF3M, EN1, ENTPD1, EPN2, ERAL1, ESR2, ETV6, EZH1, FABP1, FAM135A, FBN1,
FDFT1, FNDC3B, FSCN1, FUS, FZD9, GADD45B, GATD3, GCFC2, GDI2, GHR, GLRA2, GOSR1, GRM4, GSTT1, GTF2F1, GTSE1, GUF1, HBB, HDGFL3, HELLS, HELZ, HERC5, HK1, IFNAR1, IFT122,
IGFBP1, IGHA1, NFKB2, NKAPD1, PKP3, PLCE1, PLS1, POLE2, PPP1R17, PRPH, RHOV, RPS6, SDHAF3, SPEN, SSBP2, STAT3, STXBP2, TANK, THAP11, TIGAR, TIMCC, TKFC, VAV3, VCAN, VEGFD,
VWA7, ZSWIM1, ZWILCH, ZWINT

Down-regulated or lower (135):
- PIGF (phosphatidylinositol glycan anchor biosynthesis class F)
- KYAT3 (kynurenine aminotransferase 3)
- ACTG1 (actin gamma 1)
- IDH2 (isocitrate dehydrogenase (NADP(+)) 2)
- ME2 (malic enzyme 2)
- ATXN2L (ataxin 2 like)
- COPS8 (COP9 signalosome subunit 8)
- IKBKE (inhibitor of nuclear factor kappa B kinase subunit epsilon)
- ENPP1 (ectonucleotide pyrophosphatase/phosphodiesterase 1)
- ANKRD2 (ankyrin repeat domain 2)
- ACAA2 (acetyl-CoA acyltransferase 2)
- ARID5B (AT-rich interaction domain 5B)
- DICER1 (dicer 1, ribonuclease III)
- AICDA (activation induced cytidine deaminase)
- CDC25A (cell division cycle 25A)
- EHMT1 (euchromatic histone lysine methyltransferase 1)
- RPL39L (ribosomal protein L39 like)
- FTSJ1 (FtsJ RNA 2'-O-methyltransferase 1)
- CHD7 (chromodomain helicase DNA binding protein 7)
- IKBKB (inhibitor of nuclear factor kappa B kinase subunit beta)
- ASB1 (ankyrin repeat and SOCS box containing 1)
- ATF4 (activating transcription factor 4)
- CCL19 (C-C motif chemokine ligand 19)
- PUS7L (pseudouridine synthase 7 like)
- PAK6 (p21 (RAC1) activated kinase 6)
- ITCH (itchy E3 ubiquitin protein ligase)
- RECK (reversion inducing cysteine rich protein with kazal motifs)
- TSKU (tsukushi, small leucine rich proteoglycan)
- NR3C1 (nuclear receptor subfamily 3 group C member 1)
- AKR1C3 (aldo-keto reductase family 1 member C3)
- HLA-DRA (major histocompatibility complex, class II, DR alpha)
- ATF5 (activating transcription factor 5)
- ASB8 (ankyrin repeat and SOCS box containing 8)
- ANXA11 (annexin A11)
- RGS2 (regulator of G protein signaling 2)
- ARMC8 (armadillo repeat containing 8)
- DNAJB4 (DnaJ heat shock protein family (Hsp40) member B4)
- POP4 (POP4 ribonuclease P/MRP subunit)
- REEP4 (receptor accessory protein 4)
- KCTD5 (potassium channel tetramerization domain containing 5)
- APMAP (adipocyte plasma membrane associated protein)
- AAGAB (alpha and gamma adaptin binding protein)
- SGF29 (SAGA complex associated factor 29)
- EEF1D (eukaryotic translation elongation factor 1 delta)
- PPP1R14B (protein phosphatase 1 regulatory inhibitor subunit 14B)
- CDC20 (cell division cycle 20)
- HCN2 (hyperpolarization activated cyclic nucleotide gated potassium and sodium channel 2)
- KERA (keratocan)
- OR10J1 (olfactory receptor family 10 subfamily J member 1)
- C11orf71 (chromosome 11 open reading frame 71)
- ACTR5 (actin related protein 5)
- ITPKC (inositol-trisphosphate 3-kinase C)
- GPAA1 (glycosylphosphatidylinositol anchor attachment 1)
- DPY19L2P2 (DPY19L2 pseudogene 2)
- GTSE1 (G2 and S-phase expressed 1)
- CCR1 (C-C motif chemokine receptor 1)
- CLN3 (CLN3 lysosomal/endosomal transmembrane protein, battenin)
- ANGPT2 (angiopoietin 2)
- ITGB5 (integrin subunit beta 5)
- POLG2 (DNA polymerase gamma 2, accessory subunit)
- VGLL4 (vestigial like family member 4)
- BAD (BCL2 associated agonist of cell death)
- CHD8 (chromodomain helicase DNA binding protein 8)
- CAV1 (caveolin 1)
- H2BC8 (H2B clustered histone 8)
- BABAM2 (BRISC and BRCA1 A complex member 2)
- CTSE (cathepsin E)
- DNAJC22 (DnaJ heat shock protein family (Hsp40) member C22)
- ASAP3 (ArfGAP with SH3 domain, ankyrin repeat and PH domain 3)
- COA1 (cytochrome c oxidase assembly factor 1)
- PRKACA (protein kinase cAMP-activated catalytic subunit alpha)
- ADCK2 (aarF domain containing kinase 2)
- DUSP22 (dual specificity phosphatase 22)
- COL10A1 (collagen type X alpha 1 chain)
- ALDOA (aldolase, fructose-bisphosphate A)
- CD47 (CD47 molecule)
- CD36 (CD36 molecule (CD36 blood group))
- PTPN1 (protein tyrosine phosphatase non-receptor type 1)
- WNT7A (Wnt family member 7A)
- IFI44L (interferon induced protein 44 like)
- TRPM3 (transient receptor potential cation channel subfamily M member 3)
- CALU (calumenin)
- DNPH1 (2'-deoxynucleoside 5'-phosphate N-hydrolase 1)
- SLC25A16 (solute carrier family 25 member 16)
- SOX11 (SRY-box transcription factor 11)
- BTBD7 (BTB domain containing 7)
- CRK (CRK proto-oncogene, adaptor protein)
- ARHGDIA (Rho GDP dissociation inhibitor alpha)
- PTPN21 (protein tyrosine phosphatase non-receptor type 21)
- PTK2B (protein tyrosine kinase 2 beta)
- CDC14B (cell division cycle 14B)
- AKT1 (AKT serine/threonine kinase 1)
- OR7A5 (olfactory receptor family 7 subfamily A member 5)
- LHCGR (luteinizing hormone/choriogonadotropin receptor)
- PGGT1B (protein geranylgeranyltransferase type I subunit beta)
- CCND2 (cyclin D2)
- WSB2 (WD repeat and SOCS box containing 2)
- ATP2C1 (ATPase secretory pathway Ca2+ transporting 1)
- CCDC30 (coiled-coil domain containing 30)
- CD8B (CD8 subunit beta)
- XBP1 (X-box binding protein 1)
- FNDC4 (fibronectin type III domain containing 4)
- F11R (F11 receptor)
- COPZ1 (coat protein complex I subunit zeta 1)
- NMT1 (N-myristoyltransferase 1)
- CEP85 (centrosomal protein 85)
- HLTF (helicase like transcription factor)
- ZNF83 (zinc finger protein 83)
- ZNF821 (zinc finger protein 821)
- DRAM1 (DNA damage regulated autophagy modulator 1)
- CLN8 (CLN8 transmembrane ER and ERGIC protein)
- CNGB1 (cyclic nucleotide gated channel subunit beta 1)
- GYG2 (glycogenin 2)
- ESRRA (estrogen related receptor alpha)
- AP1M2 (adaptor related protein complex 1 subunit mu 2)
- CFLAR (CASP8 and FADD like apoptosis regulator)
- BIN1 (bridging integrator 1)
- FGF14 (fibroblast growth factor 14)
- ITIH4 (inter-alpha-trypsin inhibitor heavy chain 4)
- CDKN2D (cyclin dependent kinase inhibitor 2D)
- ATP9A (ATPase phospholipid transporting 9A)
- APPBP2 (amyloid beta precursor protein binding protein 2)
- GPR88 (G protein-coupled receptor 88)
- EML3 (EMAP like 3)
- FFAR2 (free fatty acid receptor 2)
- CIZ1 (CDKN1A interacting zinc finger protein 1)
- KCND3 (potassium voltage-gated channel subfamily D member 3)
- SLC5A6 (solute carrier family 5 member 6)
- IL1R1 (interleukin 1 receptor type 1)
- OXCT1 (3-oxoacid CoA-transferase 1)
- PXN (paxillin)
- FAM13A (family with sequence similarity 13 member A)
- GABRG2 (gamma-aminobutyric acid type A receptor subunit gamma2)
- CIB2 (calcium and integrin binding family member 2)
- TMEM230 (transmembrane protein 230)

Set: CPC003 HA1E 24H-lasalocid sodium salt-10.0
